Gene set: CPC006 NCIH508 6H-nimodipine-10.0
Species: Homo sapiens
Database: Enrichr library LINCS L1000 Chem Pert
Set type: genes differentially expressed after treatment with a drug or compound
Resource: https://clue.io/

Up-regulated or higher (64):
- ADCYAP1R1 (ADCYAP receptor type I)
- AKIRIN2-AS1
- ALDH1A3 (aldehyde dehydrogenase 1 family member A3)
- APEH (acylaminoacyl-peptide hydrolase)
- APOA1 (apolipoprotein A1)
- ARHGAP28 (Rho GTPase activating protein 28)
- ARHGEF10 (Rho guanine nucleotide exchange factor 10)
- ARMCX6 (armadillo repeat containing X-linked 6)
- ART3 (ADP-ribosyltransferase 3 (inactive))
- ASAP2 (ArfGAP with SH3 domain, ankyrin repeat and PH domain 2)
- ATG3 (autophagy related 3)
- BMP15 (bone morphogenetic protein 15)
- CACNA1I (calcium voltage-gated channel subunit alpha1 I)
- CEP104 (centrosomal protein 104)
- CEP68 (centrosomal protein 68)
- CLTB (clathrin light chain B)
- CLU (clusterin)
- COL4A3 (collagen type IV alpha 3 chain)
- CYP1A2 (cytochrome P450 family 1 subfamily A member 2)
- DECR2 (2,4-dienoyl-CoA reductase 2)
- DEFB1 (defensin beta 1)
- DR1 (down-regulator of transcription 1)
- DTNA (dystrobrevin alpha)
- EIF4E (eukaryotic translation initiation factor 4E)
- ENSA (endosulfine alpha)
- EPB41L1 (erythrocyte membrane protein band 4.1 like 1)
- FGA (fibrinogen alpha chain)
- FN1 (fibronectin 1)
- FOXM1 (forkhead box M1)
- GRIP2 (glutamate receptor interacting protein 2)
- HAVCR1 (hepatitis A virus cellular receptor 1)
- HTR3A (5-hydroxytryptamine receptor 3A)
- IDUA (alpha-L-iduronidase)
- IL16 (interleukin 16)
- IL17RB (interleukin 17 receptor B)
- IMPG1 (interphotoreceptor matrix proteoglycan 1)
- INVS (inversin)
- ITGA2B (integrin subunit alpha 2b)
- ITIH3 (inter-alpha-trypsin inhibitor heavy chain 3)
- KNL1 (kinetochore scaffold 1)
- LY75 (lymphocyte antigen 75)
- MAP2K2 (mitogen-activated protein kinase kinase 2)
- MEIS3P1 (Meis homeobox 3 pseudogene 1)
- MIA2 (MIA SH3 domain ER export factor 2)
- MLNR (motilin receptor)
- MT1G (metallothionein 1G)
- MTMR7 (myotubularin related protein 7)
- NBR1 (NBR1 autophagy cargo receptor)
- NCR3 (natural cytotoxicity triggering receptor 3)
- NEMP1 (nuclear envelope integral membrane protein 1)
- NOL7 (nucleolar protein 7)
- NRIP1 (nuclear receptor interacting protein 1)
- NRXN2 (neurexin 2)
- PATJ (PATJ crumbs cell polarity complex component)
- PPFIBP2 (PPFIB scaffold protein 2)
- PPP6R1 (protein phosphatase 6 regulatory subunit 1)
- PRDX2 (peroxiredoxin 2)
- TCF20 (transcription factor 20)
- TERF1 (telomeric repeat binding factor 1)
- TMEM144 (transmembrane protein 144)
- WFDC8 (WAP four-disulfide core domain 8)
- XYLB (xylulokinase)
- ZNF83 (zinc finger protein 83)
- ZNF862 (zinc finger protein 862)

Down-regulated or lower (140):
ABCF3, ABCG1, ABR, ADAMTS9, ADCY9, ADM, ADRB2, ADRB3, ADSL, ADSS2, ALDH9A1, ALDOA, ALOX5AP, AMIGO2, AOX1, AP3S2, APOE, ARFGEF1, ARHGEF18, ARID4B, ASGR2, ASPHD1, ASPN, ATG9A, ATP2A3,
ATP2B2, B4GALT1, BACE2, BMP7, BTBD3, C2, C2CD2, CADM4, CALM1, CASP3, CASP5, CCDC25, CCDC33, CCDC81, CCHCR1, CCL18, CCL5, CD163, CD24, CD33, CDKN2A, CEP57, CEP83, CERS4, CHEK1,
CHRNG, CLCN7, CLEC1B, CLEC2B, COPS7B, COPS8, CREB3L1, CROCC, CXCR3, CYB561, DBP, DCPS, DHRS2, DLEC1, DLG3, DMP1, DOCK6, DPT, DSG2, EBP, EHMT1, EPHB3, EPOR, ETS2, EXOC6B,
EXTL1, FAM184A, FFAR2, FKBP15, FNDC3A, GATA3, GMNN, GP2, GSTZ1, HADHB, HDC, HGFAC, HIGD1A, HLA-DRA, HLF, HLTF, HMBS, HS2ST1, IFNA2, IGFBP3, IKBKE, IL1B, INHBA, INPP1, KHDC4,
KPLCE, LAMA3, LIN7A, LSR, MAPKAPK5, MAPKBP1, MNAT1, NALF2, NAXD, NFE2L2, NPBWR2, NPRL2, NRCAM, PAPOLB, PGRMC1, PIN1, PLA2G4A, PLEKHJ1, PMP22, PRB1, PSME2, PYGL, RAI14, RARB, RBM15B,
RBM6, RFC2, RSRP1, RXYLT1, SOCS2, TAF4, TEAD3, TMEM132A, TOMM70, TPD52L2, USP1, VAV3, XPNPEP2, ZNF586, ZNF768
